# NSC 87877

Organism: Homo sapiens
Source: Harmonizome dataset DeepCoverMOA Drug Mechanisms of Action
Set type: drug perturbation
Association: gene-small molecule associations by differential expression of gene following small molecule perturbation
Measurement: protein expression by mass spectrometry

High expression (99):
- MT-ND4 (mitochondrially encoded NADH dehydrogenase 4)
- ZNF776 (zinc finger protein 776)
- VAMP4 (vesicle associated membrane protein 4)
- CNTRL (centriolin)
- FKBP2 (FKBP prolyl isomerase 2)
- CCNQ (cyclin Q)
- MED12L (mediator complex subunit 12L)
- PIP (prolactin induced protein)
- SMIM19 (small integral membrane protein 19)
- RMND5B (required for meiotic nuclear division 5 homolog B)
- TNXB (tenascin XB)
- CCDC138 (coiled-coil domain containing 138)
- ARHGAP22 (Rho GTPase activating protein 22)
- MALSU1 (mitochondrial assembly of ribosomal large subunit 1)
- SYCP1 (synaptonemal complex protein 1)
- SLX4IP (SLX4 interacting protein)
- SMOX (spermine oxidase)
- CBX7 (chromobox 7)
- TRIB3 (tribbles pseudokinase 3)
- FLYWCH1 (FLYWCH-type zinc finger 1)
- TYSND1 (trypsin like peroxisomal matrix peptidase 1)
- CCDC91 (coiled-coil domain containing 91)
- SLC6A8 (solute carrier family 6 member 8)
- DMWD (DM1 locus, WD repeat containing)
- UTP14C (UTP14C small subunit processome component)
- IFT70B (intraflagellar transport 70B)
- ZNF799 (zinc finger protein 799)
- LRRC8B (leucine rich repeat containing 8 VRAC subunit B)
- TTC17 (tetratricopeptide repeat domain 17)
- MATR3 (matrin 3)
- SLC3A2 (solute carrier family 3 member 2)
- ALG6 (ALG6 alpha-1,3-glucosyltransferase)
- RNF145 (ring finger protein 145)
- EVL (Enah/Vasp-like)
- MARK2 (microtubule affinity regulating kinase 2)
- DDX46 (DEAD-box helicase 46)
- STARD7 (StAR related lipid transfer domain containing 7)
- IGFBP2 (insulin like growth factor binding protein 2)
- CREG1 (cellular repressor of E1A stimulated genes 1)
- RPP21 (ribonuclease P subunit p21)
- EEF1A1 (eukaryotic translation elongation factor 1 alpha 1)
- CLASP1 (cytoplasmic linker associated protein 1)
- SLC26A2 (solute carrier family 26 member 2)
- ZNF267 (zinc finger protein 267)
- DDN (dendrin)
- ZFAND3 (zinc finger AN1-type containing 3)
- ZBTB3 (zinc finger and BTB domain containing 3)
- RNF6 (ring finger protein 6)
- KMT2E (lysine methyltransferase 2E (inactive))
- H2BC26 (H2B clustered histone 26)
- DTX2 (deltex E3 ubiquitin ligase 2)
- NAA20 (N-alpha-acetyltransferase 20, NatB catalytic subunit)
- FIZ1 (FLT3 interacting zinc finger 1)
- KLHL23 (kelch like family member 23)
- RCHY1 (ring finger and CHY zinc finger domain containing 1)
- METTL22 (methyltransferase 22, Kin17 lysine)
- KIAA0753 (KIAA0753)
- MAZ (MYC associated zinc finger protein)
- CDKN3 (cyclin dependent kinase inhibitor 3)
- ZNF551 (zinc finger protein 551)
- SP100 (SP100 nuclear body protein)
- ORC5 (origin recognition complex subunit 5)
- FUNDC2 (FUN14 domain containing 2)
- ZNF526 (zinc finger protein 526)
- JAG2 (jagged canonical Notch ligand 2)
- LYST (lysosomal trafficking regulator)
- SUGCT (succinyl-CoA:glutarate-CoA transferase)
- SDCCAG8 (SHH signaling and ciliogenesis regulator SDCCAG8)
- LRP5 (LDL receptor related protein 5)
- E2F2 (E2F transcription factor 2)
- PJA1 (praja ring finger ubiquitin ligase 1)
- NPRL2 (NPR2 like, GATOR1 complex subunit)
- STX17 (syntaxin 17)
- ADPRHL1 (ADP-ribosylhydrolase like 1)
- TRIM8 (tripartite motif containing 8)
- ODC1 (ornithine decarboxylase 1)
- VAMP3 (vesicle associated membrane protein 3)
- BICRAL (BICRA like chromatin remodeling complex associated protein)
- SET (SET nuclear proto-oncogene)
- RNPEPL1 (arginyl aminopeptidase like 1)
- ACTR3B (actin related protein 3B)
- MPHOSPH9 (M-phase phosphoprotein 9)
- RUBCN (rubicon autophagy regulator)
- FCSK (fucose kinase)
- DRC4 (dynein regulatory complex subunit 4)
- SLC9A1 (solute carrier family 9 member A1)
- CNST (consortin, connexin sorting protein)
- ANKRD39 (ankyrin repeat domain 39)
- BAG1 (BAG cochaperone 1)
- FAM241B (family with sequence similarity 241 member B)
- HPSE (heparanase)
- ETAA1 (ETAA1 activator of ATR kinase)
- RUSC2 (RUN and SH3 domain containing 2)
- SUMO2 (small ubiquitin like modifier 2)
- SPATA33 (spermatogenesis associated 33)
- ZNF624 (zinc finger protein 624)
- NACC2 (NACC family member 2)
- FSD1L (fibronectin type III and SPRY domain containing 1 like)
- ATG4D (autophagy related 4D cysteine peptidase)

Low expression (99):
LTBP1, GDF15, TFPI, DKK1, AASDH, SEMA3C, IQCB1, ANGPTL4, HSCB, ZSWIM1, TEN1, TTLL4, SELENOH, F2, LTBP4, TRPT1, LARP6, CERK, SNCA, HGFAC, PARP3, ATF3, FADS3, HIVEP2, THSD4,
CHKB, GPX1, GCH1, GPX4, FYRD1, ESYT2, PCSK9, SELENOK, OTX1, TPM4, BSDC1, CCN2, FTL, ERC2, SON, VAV1, PEDS1, SLC25A14, OGG1, IRAG1, KCNAB2, PLEKHA8, HIPK2, MSANTD3, PICK1,
ZNF264, NR1D2, OTUB2, RABAC1, MCFD2, ZSCAN25, FURIN, SLC35C1, CCDC9B, CNNM1, B3GNT3, NPNT, VASN, FUNDC1, POLR3K, TC2N, FAM3A, YIPF4, DSE, PARP12, ZNF557, TMEM208, ACTN3, PLSCR3, CDPF1,
CSNK1G3, STYK1, ILRUN, UQCRH, CCDC158, ZFP90, MYADM, ASAP3, PSMD4, ATP9B, TNFRSF12A, NIPA1, TROAP, CSNK1G2, S100A3, CD99, MXRA7, TANGO2, QPCTL, LENG1, CRIM1, RAB30, FEZ2, AKT1S1

Link: https://pubchem.ncbi.nlm.nih.gov/compound/92577
